Organism: Homo sapiens
Source: Harmonizome dataset LINCS L1000 CMAP Chemical Perturbation Consensus Signatures
Set type: small molecule perturbation
Association: gene-small molecule associations by differential expression of gene following small molecule perturbation
Measurement: gene expression by L1000 assay

Increased expression (367):
ZNF395, AGL, PSMD5, PAX7, SNX7, GRM2, PER2, IPO13, RAD54L2, CYP2D7, GALK1, MCHR1, BRME1, IGFALS, RDH16, PROSER1, SPMAP2, RDH5, BID, ZC3H13, EFCC1, TRABD, DAGLA, OR3A1, PRKCE,
SLC6A3, SMARCB1, PFKFB1, PTPRK, LPA, RAPGEF3, DCAF15, CARD14, PRRC2A, CACNA1B, HTRA1, PRRG3, HSF1, CHRM5, LRRC3, DYSF, CAV2, ANGPTL4, PADI3, PPIL2, OPRPN, LIMD2, HHLA1, LSP1, CAMK1G,
OGDH, LCAT, ADAM11, GCM1, PGF, GRID2, FAM120A, TP73, PRKACA, PAN2, P2RY4, GRIK3, OR10J1, ARSA, OR10H2, GNMT, MAPK11, BAZ2A, NXPH3, GJC2, FANCC, MAGEA11, UFM1, FAM215A, CRHR2,
TACR3, SUPT6H, NPFFR1, APOBR, SOX21, CNMD, CERS2, PITPNM3, FOXD3, NBEAL2, CYP2C19, GPR87, B3GALT1, HSF4, ADM2, KCNE1, BMP10, PLXNB3, CLDN11, LPAL2, PIK3R2, LIMK1, A4GNT, RC3H2, OSBPL7,
GABBR2, PLEKHG6, TRMT2A, RLBP1, ACD, CD300C, FAF2, NBR2, GMEB1, PCIF1, INHBB, SIRPA, GFRA2, HBE1, FOLH1B, CAMK4, ST8SIA2, AKR1D1, OR3A3, SIGLEC9, NCR3, CBL, CC2D1A, GRP, POLM,
PBRM1, SOX14, PCNX1, PFKFB4, CAPN15, SH2D3A, MICAL3, PIWIL2, NR1I3, RXRA, ALX4, ZNF219, PRDM14, VIP, RGS17, APOL5, NPBWR2, SARDH, BFSP2, PIK3R5, CCIN, ANGPT2, GJA5, TMPRSS6, BMP15,
SLC12A2, EGR2, OR1A2, SCRT1, OR11A1, TBXAS1, FOXB1, GPR12, MPST, PLXNB2, IL18BP, SERPINF2, TEAD3, LRP1B, TOM1L2, RFNG, SCAF11, TET3, PCDHGC3, RARA, P2RX6, OR10C1, MLLT1, CDON, TTLL12,
CACNG2, FNBP1, SIX6, ARTN, VARS1, SSTR3, NDST1, PPY2P, FXYD1, LOXL3, SHMT1, LGALS14, ZGPAT, FAM153A, TACR2, SLC9A3, GPLD1, IGFBP3, FMNL1, CLSPN, CLPX, IFNW1, CCR4, MPHOSPH8, TSN,
BAK1, PTMS, PRSS50, TTPAL, CATSPERG, PARP4, ZNF324, UNC93A, CA6, P2RY2, DOK3, ADPRH, UTF1, WNT1, KCNA2, HSD17B1, SNED1, GMIP, IPO8, ZFAND3, PMM2, TACO1, SERPINA4, AMHR2, PLA2G2F,
KMT2B, SREBF1, CHPF2, NPPC, GRK2, ABCA6, JAK3, PSKH1, PPP5C, CAV1, GUCY1B2, SHANK1, CAMK2G, CDC42EP1, HGFAC, SH3GLB2, RABL6, PITX3, ORAI2, CYP2A6, ARL4C, SNX27, KLHL4, SH3BP1, ADGRL1,
ESRRA, SSTR1, NKX3-2, TRIM46, UPB1, GAL3ST1, OXCT2, SULT1B1, TFCP2L1, KIF24, CRYBB1, EDN1, CPSF7, SLC2A4, FGFBP1, NDUFA6, UBTF, MYO9B, AAAS, AANAT, AICDA, POU4F3, PDC, NAT2, FCN2,
TRAF4, HS3ST3A1, RNF186, PCGF3, PDE6H, GRIA1, RGS14, AFDN-DT, AGXT, SIGIRR, CTAGE11P, NEUROG2, SBNO2, TNP2, PDE6A, GNB3, CLPP, SLC17A4, GPR15, PCSK6, SLC6A15, EMX1, TNRC6B, PA2G4, OGFR,
PLS3, C8A, RPS26, CRYBA4, PHF10, FOXL2, ADAM8, GLS2, ADRM1, SMR3A, GPR3, BTNL2, POU5F1P3, ITGB7, NRL, SPARC, GATA4, BMP7, HNF1A, SLC19A3, CDX1, R3HDM4, ERN1, CUX2, TPRA1,
TARS1, EGR1, CLDN17, TRAM2, HMGCS2, MRC2, AKAP6, GCKR, EDC3, PSMB8, CACNA1E, RUSC2, WNT10B, HTR1D, TMEM59L, SSTR4, PGPEP1, CAPN5, GJA3, SEC14L2, EFR3A, PRKAR1A, TMEM143, GPR132, TNFSF11,
KRT83, PREX2, TNFRSF8, MRPL41, VAMP7, NOC4L, WNT7A, FETUB, MBD2, MAST1, SLC22A1, KCNC1, VPS72, C1orf56, MYCN, MYH13, SLC20A1

Decreased expression (228):
GP5 POP5 PRKAA2 LYRM1 ARL2 PARG MAGI2 DNM3 MAGED1 CCN3 OXSR1 FTL COX11 ENOX2 GYPB CXCL8 DENND5A UROD UNC13A ABCC4 RGS9 SIM1 HHIPL2 RETREG2 GPR6
DDHD2 KATNBL1 ARHGEF9 LRRN3 ZNF175 RRAGB ALG6 FBXL4 P2RY14 MBD5 VAMP8 DIABLO PHACTR1 LAMTOR3 FHIT STAC BTK SLC25A36 TRAPPC4 BRINP2 METTL18 PPP3CC TMEM9B TMCO1 TEAD1
RNLS LPAR6 BDKRB1 BBOF1 SLC15A2 SDR39U1 KCTD7 CYP7B1 CLASP2 MLH1 HSF2 FAM171A1 EAF2 PHTF1 KCNA4 CDKL1 MSRB2 HINFP VIPAS39 MPP1 MPL LUZP2 RNGTT DCAF17 SEC22A
KRT34 HPGDS EI24 ATP6V0E2 TSPYL1 EXTL2 CNPPD1 PPP4R2 F13A1 GALK2 ALX1 LXN GPD1L LANCL1 TESMIN VPS33A LIG4 PTTG3P PRKCZ IL24 POLR2G HIBCH APAF1 RHCE ATP6V0A2
THSD7A MYL9 FAM204A TRDMT1 SELP GLMN E2F6 TNFAIP8 KLHL26 OTUD3 GK3 ZNF639 EXD2 TBX6 GLRB SLC45A2 OFD1 SLC44A4 TRMT1L KIFAP3 NPC2 UGCG SLC24A1 ZFYVE26 ABAT
GNG11 PJA1 FGF9 SOD2 RRAGD SNX2 CAMKMT NFAT5 LAPTM4B FIG4 WBP1L ANKZF1 EPOR COL4A4 SPP1 GNG7 SAT1 ZNF23 WASF1 H2BC3 TRAT1 ATG14 TOMM70 HDDC2 ALOX5AP
SLC25A12 GTF2E2 ANKRD13C-DT ANKRD26 PSG7 CISD1 HBD GP1BA DNAJC9 BDH2 RND3 PEBP1 ITGBL1 ASAH1 IL7R MKLN1 CCDC81 LZTFL1 DNAH7 RBM17 CD207 ACAT1 MCOLN3 PAAF1 CXCL2
PPIE DNAJC6 PDE1A MFAP3L LOC100130331 RNF34 KCTD14 CHUK WNT2 SCML2 MPPE1 NGLY1 CTNS RAB8A IST1 GOLGA4 KCNS3 ORAI3 TBXA2R KIF3C CPSF4 ERLIN2 ERMAP TYR CLCN5
SERPINI1 QTMAN WDR48 BCL2A1 ITGA2B ARMCX1 FGG CARD8 TNFRSF14 CABYR SETD3 SIAH2 UBL3 ASMT MLH3 RPP30 LINC00472 TEX41 S100PBP MTMR14 RAB1B S100A13 DDO C1S RAB38
MEPCE CROCCP2 LGALS8

Set: BRD-K46641047
